# CPC006 NOMO1 6H-hli 373-10.0

Organism: Homo sapiens
Source: Enrichr library LINCS L1000 Chem Pert
Set type: genes differentially expressed after treatment with a drug or compound
Resource: https://clue.io/

Up-regulated or higher (121):
ARHGAP22, NPRL2, NRTN, HUNK, TBX10, CYBB, EI24, IFNW1, INVS, CROCCP3, COCH, ZNF132, SYNRG, KAT8, PATZ1, EXOG, BEX4, NFIB, IL17RC, ALMS1, PRKG1, AGER, CTSS, PPIA, CALHM2,
MEIS3P1, NRP1, ITCH, CD4, IDH3A, ASAP2, PIGF, CNOT7, FOXM1, PPID, ANXA2P1, COPZ1, HIC2, WFDC8, CALY, MPP3, SLCO5A1, P2RY14, CMAS, SIGLEC8, RBCK1, PRPF40A, TCF12, FTSJ1, KCNK5,
NBR1, SPICE1, NRXN2, CD58, POU3F2, TM9SF1, MSX1, ATXN2L, CADM4, EHBP1, NRSN2, ARHGAP19, MT1G, MEAK7, HNRNPA3, ATF5, NUDT18, IFT81, PTPN13, PRPF18, ARFGAP1, AFF1, ADAM11, CTNNAL1, ULK2,
TAF1D, PSMD10, PATJ, ARHGAP26, ZNF669, ITGA8, ING1, PPFIBP2, ZKSCAN4, TAF6, TM4SF1, ID4, NPAS2, HSPG2, P2RY2, ACAA2, RASA1, HTR5A, KIAA0509, KDM4A, ADAMTS8, VEGFA, TBC1D1, KCND3, LDOC1,
NEU2, HUS1, NCR3, GFAP, DLEC1, ALOX5AP, KNL1, DPYSL4, AKTIP, IER3IP1, IQCK, ZFAND5, CTSZ, HBB, NR3C1, MAP2K2, AKAP13, JMJD7, CYP1A2, ANKRA2, XK

Down-regulated or lower (98):
CENPC FCAR FOXA2 CHRNG INHBA AHNAK CRISP3 ARRB2 DOC2B ABHD2 EPHX2 GRB10 HFE KLHL21 PIK3C3 GRIN2C MELK MAPKAPK2 CHD3 CAST HROB PSMD2 ANO2 GZMB GATA3
CASP3 STAT5B EXOSC5 AUP1 DDX3X HCG4B ACO1 OXSR1 IKBKE ACAT1 EGR4 HSPH1 CCHCR1 SMNDC1 ATXN7L1 ABLIM1 EML3 FERMT2 ARID5B EXOC3 AQP1 COMMD10 ZMYM2 COX15 CNTLN
ATG9A ZNF586 CES2 JMJD6 AP3S2 ICAM3 DDX3Y ARHGAP25 DAG1 DNAJC2 RAP1GAP RECK JADE2 CADM4 ATF6 MRPS2 RPL39L ZNF862 MOK DNAJC16 KAT6A HSD17B11 METRN ESS2 QTGAL
FBXW7 VPS28 FEZ2 HIKESHI NPEPL1 SQOR BCAN NUS1P3 EVI2A CHIC2 DOT1L IER3 CMC2 DFFB CD59 CEP83 EED LOC100499177 GNA11 ANO1 HDAC6 HAND2 ZNF91
